# ZNF670

Organism: Homo sapiens
Source: CM4AI KOLF21J CRISPRi Gene Perturbation Atlas, Harmonizome

Up-regulated genes (227):
POU3F2, SLC16A14, VWA5B1, LTB, TRRAP, MT1A, ZEB1, GAS2L2, H3C1, NEU4, DPP10, MGAT4D, AQP7, REELD1, GFI1, SIX6, MR1, TRMO, KRTAP5-2, PREX1, GDNF, RNF113B, MS4A5, KLK14, SLFN14,
TMEM86B, CTSF, SLC2A2, TEX35, HBA2, VLDLR, OR51I2, CHRM1, PCDHGC4, CD53, TBX10, PTK2, LGALS4, RRH, OR2A5, HAMP, LY6S, ITSN1, TCP11X2, CHRNA1, C2orf72, CISH, FCHO1, PTTG2, TMEM184A,
GAPDHS, CD55, FCRL5, GSTT2, ERFL, APOBEC3G, ACE2, ZDHHC9, U2SURP, TK2, ADRA2A, SAXO5, C20orf204, ANO5, ISLR2, SLC6A5, PRAM1, SAMSN1, FAM222B, ADORA3, SLC2A14, NMRAL1, COL25A1, HPSE, NAA30,
BRINP1, FBXO40, ACSL6, SHOX2, AAGAB, PPIP5K1, C9orf57, NOBOX, FAM9B, PLVAP, FCN3, TCF23, CBX4, SLC25A41, TFEC, HLF, SHC2, GLMP, CDKN3, SYT5, CYP2F1, SLC26A4, COX4I2, CALHM5, SLC9A2,
OPRK1, KLHL35, GFRAL, TRPC7, NLRP8, SIGLEC15, FRG2C, ADAM8, STARD6, FGFBP1, ANGPTL5, SERPINA10, SLC6A8, LAPTM5, NPPB, MYLK2, VSIG10L2, NFKBIB, APOBEC1, LRRC52, CHST14, MYMK, SLC25A13, NRN1, CSF1R,
CST7, CFAP97D2, DSC1, MAB21L2, ARSL, ADAD2, SPATA22, KLK12, NT5C1A, XCR1, CCR4, ALX4, TMEM273, ALOX15B, OTOA, CNTFR, OASL, SLC7A4, DUSP10, MNX1, C10orf90, KY, OR1B1, SLC10A5, ARL5C,
GPR75, MUSK, SLC25A31, H1-6, SYCE1L, NBPF8, CATSPERG, AGXT2, MAG, CXCL13, GRP, CC2D2A, ZNF599, SPNS3, ANXA1, SYNGR4, RTN4RL1, LAMB4, TLR9, CWC27, EIF2B3, ARFGEF1, ENPP5, PPP2R2D, PAX8,
SCNN1B, CCDC195, TMEM52, MAMLD1, HNRNPAB, PLA2G5, CSDC2, OC90, IL22RA1, OR2B6, HABP2, TEKT2, ASB4, SLIT1, TMIGD3, SLC38A3, SOST, TENT5D, GOLGA6A, KRT3, PRH2, IRAG2, OR2AT4, ALLC, TNFRSF4,
DNASE1L2, TMEM217, CFAP47, UBE2L5, EHBP1L1, LAMB3, SPATA9, NLGN1, SHBG, TGOLN2, FOLR2, BNIP5, APBB1IP, C16orf78, NR1I2, SEPTIN12, PLEC, SLC22A1, FETUB, ENTPD8, VWA2, MYH6, FOXP3, PMP2, PCDHGA3,
SLC15A5, DEFB106B
